# CRCGN015_MCF10A_48H:B09

Organism: Homo sapiens
Source: Harmonizome dataset Carcinogenome Chemical Perturbation Carcinogenicity Signatures
Set type: small molecule perturbation
Association: gene-small molecule perturbation associations by differential expression of gene following small molecule perturbation
Measurement: gene expression by L1000 assay

(2s)-2-amino-4-(2-aminophenyl)-4-oxobutanoic acid 10.77 um perturbation at 48 h in MCF10A (Carcinogenome)

Increased expression (16):
- SSBP2 (single stranded DNA binding protein 2)
- SUV39H1 (SUV39H1 histone lysine methyltransferase)
- PRR7 (proline rich 7, synaptic)
- MAP2K5 (mitogen-activated protein kinase kinase 5)
- UVRAG (UV radiation resistance associated)
- CXCL5 (C-X-C motif chemokine ligand 5)
- TIPARP (TCDD inducible poly(ADP-ribose) polymerase)
- PCDH8 (protocadherin 8)
- ACSS3 (acyl-CoA synthetase short chain family member 3)
- PKN1 (protein kinase N1)
- SDHAF1 (succinate dehydrogenase complex assembly factor 1)
- CLNS1A (chloride nucleotide-sensitive channel 1A)
- INTS8 (integrator complex subunit 8)
- CLSTN2 (calsyntenin 2)
- FXYD7 (FXYD domain containing ion transport regulator 7)
- F12 (coagulation factor XII)

Decreased expression (13):
- CCNB2 (cyclin B2)
- PSMD10 (proteasome 26S subunit, non-ATPase 10)
- OAT (ornithine aminotransferase)
- MACF1 (microtubule actin crosslinking factor 1)
- HEATR1 (HEAT repeat containing 1)
- PDLIM1 (PDZ and LIM domain 1)
- ZMIZ1 (zinc finger MIZ-type containing 1)
- TM9SF3 (transmembrane 9 superfamily member 3)
- TGFB1I1 (transforming growth factor beta 1 induced transcript 1)
- CD24 (CD24 molecule)
- RPIA (ribose 5-phosphate isomerase A)
- MSMO1 (methylsterol monooxygenase 1)
- ZIM3 (zinc finger imprinted 3)
